Organism: Homo sapiens
Source: Harmonizome dataset CMAP Signatures of Differentially Expressed Genes for Small Molecules
Set type: small molecule perturbation
Association: gene-small molecule associations by differential expression of gene following small molecule perturbation
Measurement: gene expression by microarray

Increased expression (99):
ADH6, ADRA2B, AGFG2, AQP6, ARHGEF15, ASTE1, ATP6V1G2, BORCS6, CASP10, CAV3, CCR2, CD79A, CD82, CD8B, CDKN2A, CFAP70, CHD2, CHRNA3, CIITA, CLCN6, CLDN14, CLUHP3, COPG2IT1, CYP2D6, CYP46A1,
CYP4A11, DEFA4, DENND3, DNAJC24, EFNB3, EVPL, FN1, FUT2, GAL3ST4, GK2, GLRA2, GPR15, GPR173, GPR3, GRIP2, GRPR, HAP1, IFI27, IL15RA, IL18RAP, IL1B, IL5RA, IL7R, INSL4, KCNJ8,
KIR3DS1, KLHL28, KRTAP1-1, LHX2, LIMS2, LMO3, LMTK2, LOC441601, LRP4, LRP6, LTK, LUZP4, MAFF, MAS1, MC5R, MFNG, MIR9-1HG, MS4A1, MS4A6A, MYL2, NDRG2, NOX5, OAS3, PCYT1B, PHOX2A,
PITPNM1, PTGDS, RARG, RASGRP2, RBMXL2, SLAMF8, SLC22A17, SLC45A2, SLC7A8, SMAD3, SYT2, TCP11, TNFRSF8, TNFSF8, TP53TG5, TRAC, TRPM2, TTC22, TYMP, USF2, USP29, USP46, UTY, VARS1

Decreased expression (100):
ABHD3 ACAD10 ARHGAP45 ARHGEF26 ARMC7 CARS2 CBX7 CDKN2D CEP72 CHST12 CLDN17 CLPB CLSTN2 CROT CRY1 CRYBB2P1 CUEDC1 CYB5R2 DGKD ECE2 EFNA3 EXOC5 EYA3 FANCF FCGR1BP
FOXRED2 FXN GADD45A GALR3 GMEB1 HERC6 HIVEP3 IL4R ITPKB JOSD1 KBTBD4 KDM8 KIF20B KIR2DL3 KLHL2 KREMEN2 LINC00574 LTBP3 MAP3K6 METTL8 MGA MON1B MORC3 MRPL12 MXD3
MYBL2 NHERF2 NKAIN1 NPIPB3 OR7A17 OR7E47P P3H4 PCDHB3 PCTP PECR PFAS PIK3C2B PLCD1 RAD54L RAI14 RAPGEF6 RCN1 RGP1 RGS17 RHOH RNF185 SERPINB2 SERPINH1 SGK1 SLC2A6
SLC30A1 SLC50A1 SLIT2 SMCO4 SPEG TBXT TCEA2 TCIRG1 TEDC2 THOC6 TIMM22 TJP2 TLE5 TOE1 TTC1 TTC4 TTR TUBGCP3 WDR18 WDR46 WDR91 WT1-AS WWC2 YJU2B ZFP36

Gene list: sirolimus-402
